# Genes Up-Regulated In Ciliated Ependymal Cells Of zQ175DN Vs WT PMID32681824

Organism: Mus musculus
Source: Enrichr library HDSigDB Mouse 2021
Set type: gene signatures collected for Huntington's disease research
Resource: https://www.hdinhd.org/

Genes (239):
Ctdsp2, Rbfox1, Nsf, Ssbp2, Rnf152, Aatf, Adk, Cntn4, Frmd4a, Cadm2, mt-Nd2, Mcu, Pclo, Fam76a, Nedd4l, Kcnip4, Lrp1b, Cntn1, mt-Nd5, Eml5, Trpc1, Maml2, Sptan1, Usp34, Nkain2,
Nrxn3, mt-Nd4, St3gal6, Carmil1, Jakmip2, Tmed9, Dab1, Psd3, Fnbp4, Psmd11, Sybu, Robo2, Mog, Frmd4b, Plcb1, Cwf19l2, Sobp, Invs, Drc8, Fnbp1, Zfand4, mt-Nd3, Dok6, Lingo2, Arhgap18,
Upf3b, Dgkd, Lsamp, Spata13, Brinp3, Fto, Asic2, Nfkb1, Klhl29, Akt3, Armc9, Ash1l, Hnrnpll, Myo5a, Ube2w, Epha6, Nbea, Metap1d, Adgrb3, Ptprm, Thrb, Tmem108, Dip2b, Galnt13, mt-Nd4l,
Nrxn1, Dcc, Dip2c, Spata17, Mms19, Tmem178b, Robo1, Nrg1, Lrrc7, mt-Co3, Krit1, Plcb4, Syt11, Synpr, Fzd3, Usp24, Nlgn1, Prkag2, Ctif, Gpc6, Slc4a4, Maml3, Nr3c2, Insr, Cntnap2,
Klf7, Akap6, Hs6st3, Cers6, Sema6d, Gabrb3, Cacnb2, Srpk2, Acat1, Tmx4, Ctnna2, Spock1, Wdr17, Unc79, Cacna1a, Pikfyve, Rab10, Rbm6, Sltm, Sparcl1, Ambra1, Rreb1, Fbxl17, Wdfy3, mt-Co1,
Sgcz, Grid2, Myo1d, Ttc14, Fer, Ppp1r12a, Tbc1d32, Stox2, Dtna, mt-Nd1, Mdga2, Xylt1, Pbx1, Negr1, Slc24a2, Cit, Tpm1, Smyd3, Timp3, Daam1, Ankub1, Dnah2, Ophn1, Ube2e2, Kdm4c,
Frs2, Zfand5, Mmp16, Glt8d1, Mtus2, Rfx4, Il1rapl1, Dlg2, Foxn3, Arhgef33, Sox6, Nrg3, Cacna1d, Rmdn1, Ddr1, Rapgef1, Shroom3, Lrrc4c, mt-Atp6, Tbc1d5, Zc3h12c, Dach1, Cadps, Cacna2d3, mt-Cytb,
Pde6h, Rnf114, Sntg1, Cdh12, Grm7, Tmem67, Spock3, Hdac9, Wars2, Ephb1, Grip1, Klhl3, Ubxn2b, Wdr7, Ncoa2, Ncam1, Ank2, Frmd5, Meis2, Kif13b, Kcnd2, mt-Co2, Arl3, Pura, Gulp1,
Mpp7, Cald1, Hipk1, Dgkb, Fgf12, Rgs12, Ctnnd2, Dpp6, Gria1, Nphp4, Galk2, Gnas, Tnik, Grik4, Ptprd, Itpkb, Nav2, Kcnq5, Phactr1, Git2, Plxna4, Pde4d, Kctd16, Lrrtm4, Sh3glb1,
Olfm3, Ncam2, Rasgrf1, Pcdh9, Shisa9, Tjp2, Rgs22, Macrod2, Tenm2, Fars2, Setd4, Mapre2, Cox10, Sox5

Study: PMID:32681824
